# LJP008 HT29 24H-GSK-461364-10

Organism: Homo sapiens
Source: Enrichr library LINCS L1000 Chem Pert
Set type: genes differentially expressed after treatment with a drug or compound
Resource: https://clue.io/

Up-regulated or higher (125):
SLC2A3, CA1, ITGB4, NFKBIA, IGKV1-5, EIF4EBP1, GARS1, MT1F, NUCB2, TPP1, HOOK2, SERINC5, LDLR, SLC7A5, NQO1, ABHD4, SLC39A14, SLC2A1, MT1X, IL1R2, DHCR24, NRIP1, MUC5B, RRAGC, QPRT,
CD55, TXNRD1, GLRX, HLA-B, OAS1, CLIC4, GDF15, XBP1, MVP, APOD, AARS1, TRAM1, RIOK3, MT2A, HMOX1, GFPT1, AMDHD2, CTSD, IGLJ3, SOD2, FBLN2, SQSTM1, HMGCS1, EDEM1, AGR2,
NUPR1, ATF4, DNAJB9, HK2, CLCN3, NFIL3, NTRK2, ZMYND8, PHLDA1, PHGDH, PRSS2, RAP1GAP, IFITM1, PCK2, ERP29, FCGBP, S100P, GPX2, TNIP1, PSAT1, ARF4, NPC1, SC5D, BHLHE41, FADS1,
IGHM, TXNL4B, SOX4, H2AC6, GPNMB, AFF1, FKBP11, ALDOC, SGK1, GALE, IFI44L, RETREG2, HERPUD1, MFAP5, EDEM2, FTH1, PROM1, SSR4, WIPI1, NEU1, IFI6, DDIT4, HLA-E, TFF1, TSPAN8,
IGKV4-1, IFIT1, SCD, AMIGO2, KDELR3, CDKN1A, RPL39L, LCN2, HYOU1, ASNS, INSIG1, SLC7A11, MT1M, ISG20, COMP, DNAJB2, FADS2, SLC30A1, STX3, PLPP3, STEAP1, DDIT3, ISG15, MAP1B, YARS1

Down-regulated or lower (54):
ID1 PLEKHJ1 BEX3 CXCL12 ARHGAP29 CAST PTTG1 ALDH1A3 MAL NR2F2 DPYD PXMP2 NEBL SULF1 RIPK4 ADGRL2 KIF20A XIST ADH1B FEN1 AGT CSRP2 TFPI2 BBOX1 RANBP1
NR2F1 ACOT7 FGFR3 FSTL1 WWTR1 COL3A1 ADGRA2 EFEMP1 HADH EFNB2 FAH HEY1 TUSC3 C7 ABHD17A FHL1 HLA-DQB1 EPHA3 LOXL1 G0S2 MYCBP CDK1 SRSF7 TOP2A GNG11
GINS2 ABAT HMGB2 CCNA2
